CPEB4
Homo sapiens, Harmonizome dataset CM4AI KOLF21J CRISPRi Gene Perturbation Atlas

cytoplasmic polyadenylation element binding protein 4.  (NCBI Entrez Gene Database, 80315)

Set type: gene perturbation
Association: gene-gene perturbation associations by differential expression of gene A following perturbation of gene B
Measurement: gene expression by RNA-seq

Increased expression (263):
KLHL33, HPCAL4, EGFL6, PRICKLE4, HCRTR1, DGAT2L6, HES3, UNC13C, RIMBP2, DRICH1, OR10A2, C8orf48, CSH1, VSTM2B, ZSCAN5B, SLC6A4, SCRG1, ZNF436, IZUMO1, OR2A25, FAM153A, SYCP2, MECP2, C7orf78, PIGZ,
ZMAT4, TMPRSS11A, FOLR1, BTN3A3, SKOR1, SKOR2, SPP2, RGPD4, MEIKIN, GNRH2, TBATA, ATOH8, TAS2R13, TBC1D3, MYO1A, HMX2, ACY3, TNFSF9, NMUR1, PRODH, TNFRSF9, ELSPBP1, GJB1, LRRC53, PDE7B,
PAX3, SLC15A5, TUBB8, KDM6A, MID2, KIAA0408, TNIP3, ARSA, DCTD, ABCA4, PCDHB13, SPATA31G1, STYXL2, H2BC1, NCBP3, ALDOB, OTOA, GBP3, KY, RAG2, CLDN14, MYH9, HTRA4, PLN, STMN4,
ANGPTL8, SELENOK, EPCIP, AGA-DT, H2BK1, H3C13, H4C14, SMIM35, MYMK, CLEC20A, H2BW2, NFILZ, DNAAF8, TBXT, CCDC198, FIMP1, TAF9B, BEST1, FGFBP1, SAMD15, PGLYRP2, NPFF, C1QL2, MIP, MYH15,
TPTE, TMEM235, SLC22A25, ANXA13, ITK, HNF1A, CNTN6, ANO3, NEURL3, ASB5, MYL10, GPR37L1, UGT2B7, KHDC1L, FASTKD3, HTR3E, TAF1L, ARL14EPL, GATA3, MROH5, CLDN5, KCNK7, CCAR2, C2orf66, MIEF2,
GOLGA6A, GOLGA6C, OAZ3, PLET1, KCNF1, PAGE4, BAHCC1, CRHR1, SPATA45, GCOM1, CXCR2, CRYBB3, AKIRIN2, CLIC2, HAMP, OR56A3, DNAH12, POF1B, KLHL1, CITED1, C11orf96, AQP7, TSLP, HHATL, LYL1,
SEC14L3, TYR, HPGDS, LMX1B, C10orf105, C22orf31, EVI2A, NPM2, FCER1G, VMO1, GOLGA8R, LY6G6C, SLC36A3, IGIP, EFCC1, HMGB4, DHH, ZCCHC12, SLC31A2, TTC16, HK3, UTS2B, PTPN20, CRYBA4, RASL11A,
INCA1, SLC38A3, CLEC4A, CHST1, CCL27, SERPINC1, SPAG8, ZBED2, VCAM1, SGK2, POTEI, NUTM2A, TMIGD3, ZNF385B, CCDC74A, CACNA2D4, GRAP2, POLH, IL17C, ADAM21, KIF19, VPS37B, PPP1R3G, ICAM4, FOXP3,
MICU3, CETP, TGM3, TECTB, BMX, TP53INP2, TIE1, THTPA, EBF2, EBF4, ITGBL1, PODN, RNASE9, CASS4, ACTR10, KCNC3, CYP4B1, OR3A1, SERPIND1, THAP6, POLR3GL, KLHL22, COL10A1, LCORL, CSTF3,
CDKN1B, METTL6, MORC3, LYRM2, SMU1, NICN1, PCSK4, LYSMD4, NBPF20, NTF4, C14orf132, TRIM27, CPQ, SHANK1, KIF13A, UTP15, POLI, METTL25B, LRPAP1, FAM228B, SCLT1, WIPF3, NCBP2AS2, PTGES, NCAPD3,
MCFD2, DYRK4, CSTB, ZNF804B, RPL22, NUP93, PIWIL4, NIPSNAP3B, SLX4IP, NPIPA1, C19orf44, EPHA6, ZNF787

Decreased expression (119):
- PTCH2 (patched 2)
- RPL11 (ribosomal protein L11)
- TBCD (tubulin folding cofactor D)
- HIP1 (huntingtin interacting protein 1)
- SSR2 (signal sequence receptor subunit 2)
- TMED4 (transmembrane p24 trafficking protein 4)
- MAGI3 (membrane associated guanylate kinase, WW and PDZ domain containing 3)
- CCDC81 (coiled-coil domain containing 81)
- PNPLA5 (patatin like domain 5, triacylglycerol lipase)
- APOE (apolipoprotein E)
- VBP1 (VHL binding protein 1)
- PIWIL2 (piwi like RNA-mediated gene silencing 2)
- PNN (pinin, desmosome associated protein)
- ZNF254 (zinc finger protein 254)
- MUC4 (mucin 4, cell surface associated)
- ETV4 (ETS variant transcription factor 4)
- MYLK3 (myosin light chain kinase 3)
- TRPC6 (transient receptor potential cation channel subfamily C member 6)
- UBA3 (ubiquitin like modifier activating enzyme 3)
- PNMA3 (PNMA family member 3)
- NKAIN2 (sodium/potassium transporting ATPase interacting 2)
- ATP5PO (ATP synthase peripheral stalk subunit OSCP)
- HDIP1 (HDAC and MIER1 interacting protein 1)
- BARD1 (BRCA1 associated RING domain 1)
- JCAD (junctional cadherin 5 associated)
- EIF5B (eukaryotic translation initiation factor 5B)
- PKDCC (protein kinase domain containing, cytoplasmic)
- DTYMK (deoxythymidylate kinase)
- SQLE (squalene epoxidase)
- PTGR1 (prostaglandin reductase 1)
- MTOR (mechanistic target of rapamycin kinase)
- CCDC160 (coiled-coil domain containing 160)
- PPP1R13L (protein phosphatase 1 regulatory subunit 13 like)
- MYBPC2 (myosin binding protein C2)
- YIPF6 (Yip1 domain family member 6)
- FLRT1 (fibronectin leucine rich transmembrane protein 1)
- UBE2B (ubiquitin conjugating enzyme E2 B)
- PIGO (phosphatidylinositol glycan anchor biosynthesis class O)
- ENDOV (endonuclease V)
- ESRRG (estrogen related receptor gamma)
- TXN2 (thioredoxin 2)
- ALYREF (Aly/REF export factor)
- STK3 (serine/threonine kinase 3)
- ORC3 (origin recognition complex subunit 3)
- TRPA1 (transient receptor potential cation channel subfamily A member 1)
- CFAP119 (cilia and flagella associated protein 119)
- PTAFR (platelet activating factor receptor)
- EPHX4 (epoxide hydrolase 4)
- GDNF (glial cell derived neurotrophic factor)
- SPDYE17 (speedy/RINGO cell cycle regulator family member E17)
- NPIPA6 (nuclear pore complex interacting protein family, member A6)
- SLC68A1 (solute carrier family 68 member 1)
- BRINP3 (BMP/retinoic acid inducible neural specific 3)
- XKRX (XK related X-linked)
- MESD (mesoderm development LRP chaperone)
- ELAVL3 (ELAV like RNA binding protein 3)
- SLC2A7 (solute carrier family 2 member 7)
- LURAP1 (leucine rich adaptor protein 1)
- SIM1 (SIM bHLH transcription factor 1)
- CARMIL3 (capping protein regulator and myosin 1 linker 3)
- NECAB2 (N-terminal EF-hand calcium binding protein 2)
- LINGO3 (leucine rich repeat and Ig domain containing 3)
- NR1I3 (nuclear receptor subfamily 1 group I member 3)
- NEURL2 (neuralized E3 ubiquitin protein ligase 2)
- GIP (gastric inhibitory polypeptide)
- WNT3A (Wnt family member 3A)
- HAS1 (hyaluronan synthase 1)
- CEND1 (cell cycle exit and neuronal differentiation 1)
- SCML1 (Scm polycomb group protein like 1)
- PSORS1C1 (psoriasis susceptibility 1 candidate 1)
- TMCC2 (transmembrane and coiled-coil domain family 2)
- CLIC5 (CLIC family member 5)
- LRRC26 (leucine rich repeat containing 26)
- CST6 (cystatin E/M)
- SYNPO (synaptopodin)
- PCDH17 (protocadherin 17)
- CNTD1 (cyclin N-terminal domain containing 1)
- MDGA1 (MAM domain containing glycosylphosphatidylinositol anchor 1)
- KLK5 (kallikrein related peptidase 5)
- EPHA10 (EPH receptor A10)
- RBM24 (RNA binding motif protein 24)
- INPP1 (inositol polyphosphate-1-phosphatase)
- CTSF (cathepsin F)
- MSMP (microseminoprotein, prostate associated)
- ARL6IP4 (ARF like GTPase 6 interacting protein 4)
- SLC28A1 (solute carrier family 28 member 1)
- LOC105378220
- IKZF2 (IKAROS family zinc finger 2)
- GNRH1 (gonadotropin releasing hormone 1)
- USP50 (ubiquitin specific peptidase 50)
- GUCY2C (guanylate cyclase 2C)
- MADCAM1 (mucosal vascular addressin cell adhesion molecule 1)
- CYGB (cytoglobin)
- BHLHE40 (basic helix-loop-helix family member e40)
- VPREB3 (V-set pre-B cell surrogate light chain 3)
- NTNG2 (netrin G2)
- CELSR1 (cadherin EGF LAG seven-pass G-type receptor 1)
- FRMPD2 (FERM and PDZ domain containing 2)
- MTHFS (methenyltetrahydrofolate synthetase)
- BCL6B (BCL6B transcription repressor)
- DBI (diazepam binding inhibitor, acyl-CoA binding protein)
- NOP58 (NOP58 ribonucleoprotein)
- USF3 (upstream transcription factor family member 3)
- UBE2D3 (ubiquitin conjugating enzyme E2 D3)
- ADA2 (adenosine deaminase 2)
- MEA1 (male-enhanced antigen 1)
- FASN (fatty acid synthase)
- AP1S3 (adaptor related protein complex 1 subunit sigma 3)
- TSC2 (TSC complex subunit 2)
- SLC11A2 (solute carrier family 11 member 2)
- HSPA13 (heat shock protein family A (Hsp70) member 13)
- HMOX2 (heme oxygenase 2)
- ALKBH5 (alkB homolog 5, RNA demethylase)
- PHF23 (PHD finger protein 23)
- AFG1L (AFG1 like ATPase)
- EDEM2 (ER degradation enhancing alpha-mannosidase like protein 2)
- WDR41 (WD repeat domain 41)
- NAALADL1 (N-acetylated alpha-linked acidic dipeptidase like 1)
- TYW1 (tRNA-yW synthesizing protein 1 homolog)
